Organism: Homo sapiens
Source: Enrichr library LINCS L1000 Chem Pert Consensus Sigs
Set type: genes differentially expressed after treatment with a drug or compound
Resource: https://maayanlab.cloud/sigcom-lincs/#/Download

Up-regulated or higher (244):
ABAT, ABLIM1, ACOT7, AGT, AIF1, AK1, AKR1B10, ALAD, ALDH2, ALDH4A1, ALDH6A1, ALOX5, ALOX5AP, AMDHD2, ANKRD46, ANOS1, ANXA3, APOC1, APOC2, AQP3, ARHGAP29, ARHGDIB, ASMTL, ATP1A2, ATP5MC3,
ATP6V1G1, AZGP1, BIN1, BPHL, CA2, CAP2, CAPN3, CAST, CAV2, CCND3, CDKN1C, CEACAM1, CEACAM5, CEACAM6, CFH, CHCHD7, CHI3L2, CHST15, CIRBP, CKM, COL3A1, CORO1A, COTL1, COX7A1, CPNE3,
CREG1, CRK, CRNN, CSGALNACT1, CTR9, CTSH, CXCL12, CYB5R1, CYBB, CYFIP2, CYP46A1, CYTL1, DCXR, DDX3Y, DES, DIRAS3, EBNA1BP2, EGR1, EGR3, EIF1AY, EIF5A, ENPP4, EZR, F2RL1, FAM117A,
FGD6, FGL2, FKBP1B, FOS, FOSB, G0S2, GADD45B, GALNT10, GALNT3, GATM, GCA, GCDH, GMDS, GNG7, GPD1L, GPM6A, GPRASP1, GPX3, HBB, HCK, HEBP1, HOMER1, HS3ST1, HSD17B8, HSDL2,
HSPA1A, HSPA2, ICAM2, IFI44L, IFI6, IFIT1, IL1RN, IQCK, ITGAM, ITM2A, ITM2C, JPT1, JUNB, KDM5D, KLF2, LAPTM5, LCN2, LGMN, LRRFIP1, LTA4H, LY6D, LY86, MAB21L2, MAPT, MATN2,
MB, METRN, MRPS10, MT1X, MX1, MYBPC1, MYCBP, NAA15, NDUFS7, NEBL, NOLC1, NOSIP, NPY, NQO2, NR1D2, NSG1, NT5C2, NT5E, OLFM1, OLFM4, PADI2, PAK1IP1, PCDH9, PCYOX1, PDLIM3,
PDPK1, PEG3, PHLDA2, PITX1, PKIA, PLA2G15, PLGRKT, PLS1, PLXDC1, PMP2, PNMA2, PNP, POLR2I, PPP1R3C, PRODH, PSIP1, PTGDS, PTP4A3, PTPN1, PTPRD, PTPRE, PUF60, PYCARD, RAD9A, RAP1GAP,
REEP1, RGS10, RHOB, RIDA, RNASET2, RNF167, ROGDI, RPL36, RPS6KA1, RUVBL2, S100A14, SCG2, SERPINA3, SERPINB1, SERPINB9, SFRP4, SLC1A1, SLC25A4, SLN, SLPI, SLURP1, SMARCD3, SORL1, SPAG16, SPARC,
SPINT2, SPOCK2, SPTAN1, SRGN, STOM, STUB1, STX1A, SYNM, TACSTD2, TAF10, TCEAL2, TGFA, TGFB1, TMEM176A, TMEM176B, TMEM38B, TMEM9B, TNFSF10, TNIK, TNNI1, TNNT1, TOMM20, TPM2, TPPP3, TRH,
TUBA4A, TUBB2A, TUBB2B, TUFT1, TXNL4A, UBAP2, UBE2N, UCHL3, UCP2, UQCRQ, USP6NL, WASHC4, WWTR1, YWHAB, ZBTB18, ZFP36, ZNF551, ZNF586, ZSCAN18

Down-regulated or lower (243):
ABCC4 ABL1 ACP2 ADNP AIM2 AKR1C1 AKR1C2 AKR1C3 ALCAM ALG13 ANXA4 APOBEC3B APOL1 ARHGEF2 ASS1 ATP9A BEX3 BPTF BTBD3 CALU CAPN2 CASD1 CCL19 CDK2AP1 CEBPB
CHEK1 CKB CLEC2B CLIC2 CNIH4 COL15A1 COL4A1 COL4A2 COL4A5 COL4A6 COL6A1 COL6A2 COL6A3 COPS7A CTPS2 CTSB CTSK CXCL10 CXCL11 CXCL13 CXCL9 CYB5R2 DDX17 DDX3X DEFB1
DIP2C DKK1 DLG5 DMTF1 DRAM1 DUSP4 EGFL6 ELP5 ENO2 ERBB2 FAM13A FAM193A FASN FBXO21 FN1 FOSL1 FOXD1 FOXM1 GABRE GABRP GAL GAS1 GAS2 GBE1 GDF15
GK GNAS GPNMB GSAP GSTO1 GULP1 GZMB HACD1 HDGF HGSNAT HMG20B HOXB2 HOXB6 HSPA8 ID1 IDO1 IFI16 IGF2BP3 IGFBP2 IL13RA2 IRAK1 IRS2 ITGB5 ITGBL1 JCHAIN
KDM6A KEAP1 KRT17 KRT18 LAMC1 LIMS1 LMO4 LOX LRRC41 MAGEA12 MAGEA3 MAGEA6 MAP4K5 MAP7 MAVS MDK MEIS1 MEIS2 MEX3D MICALL1 MMP10 MMP2 MMP3 MMP9 MSLN
MTA1 MTMR4 MUC16 NCOA6 NCOR2 NDP NELFCD NES NETO2 NFKBIA NID1 NOTCH1 NOTCH3 NR2F6 NR3C1 NRP1 NSMAF NUP50 OBSL1 OFD1 PAFAH1B1 PCGF3 PCK1 PCSK6 PDAP1
PDGFC PEA15 PFKP PFN2 PHGDH PIEZO1 PIR PLAGL2 PLCB1 PLCXD1 PLEKHJ1 PLXNB2 PMF1 POGK PON2 POU2AF1 PPP4R3A PRDX4 PRPS2 PRSS23 PSG5 PTK7 PTPN12 PUDP RAB13
RABEP2 RAD23B RCN1 RIPOR2 SALL1 SCAND1 SEC14L1 SENP6 SERPING1 SETDB1 SFRP1 SIDT2 SLC16A1 SLC25A24 SLC35F2 SLC38A2 SLC39A8 SLC6A8 SLC7A11 SLC9D1 SLCO4A1 SMC1A SNX10 SNX7 SOCS2
SPAG7 SPON1 SPON2 SPP1 SPRED2 SPRY2 STAT6 STC2 STK26 SVIL TAF15 TBC1D1 TBL1X TCF4 TENT4A TFAP2C TFEC TGIF1 TIMP1 TNS3 TP53I3 TPBG TPSAB1 TPSB2 TRAF5
TRAPPC3 TSC22D1 TSKU UBA1 UBE2E1 UBE2E3 UBE2Z UFC1 VEGFA VGLL4 VPS72 WDR45 WIPF1 WT1 XBP1 ZFP36L2 ZFX ZNF532

Gene set: M-344
